# GSE155973 Macrophage-TSP1-ko Mm Liver

Organism: Homo sapiens
Source: Enrichr library Diabetes Perturbations GEO 2022
Set type: genes differentially expressed in disease samples or models against controls
Resource: https://appyters.maayanlab.cloud/#/Gene_Expression_T2D_Signatures

Down-regulated or lower (155):
CACNA1B RUNX2 UNC79 FAM81A IFNLR1 CRYBB3 CNN1 FEZ1 KLHDC9 SMPDL3B ASB2 PRND CELSR2 HTRA4 MIOX TG SEMA3G KIF5C B4GALNT4 OGDHL KRT80 C1QTNF4 SPTB CAMP PRRT3
EMID1 PLEK2 LIN28A HYDIN SLC14A1 DLX4 LCN2 SLC13A2 SYT17 LTF FCRL5 FGF13 GABRB1 SPN DERL3 JAG2 GYPA TMEM117 GFI1B EPB42 BCL2L15 PCDHGB4 SLC43A1 S100A8 GLDN
NFASC WIF1 CDKN2A GRAP2 TFF3 SCN5A SPTA1 KLRG2 CTSG CD177 FGL1 KLK1 PCDHGA2 FOXE1 S100A9 IL31RA CXCL1 DSCAML1 ALDH1L2 SLC7A9 PRTN3 GCOM1 MTUS2 GLP2R ACTG2
CCNO NFE2 CXCL17 CD300E RASD2 PGLYRP1 CELA2A KRT28 PPP1R26 SCEL ELMOD1 MSANTD3 CAPN11 ERICH4 PROM2 SLC8A3 KEL TTC34 CD164L2 CXCL13 TNFRSF18 FMR1NB PDCD1LG2 NEGR1 ANO3
IPCEF1 ADGRF1 DRC1 TEX14 RIMS4 COLGALT2 ITGAD NMRK2 KISS1 KRT5 EN2 PTH ADD2 ELFN2 SLCO4A1 MYO3B MSH5 CASS4 P2RX5 DAB1 BCAS1 DHH PCDHB13 SCUBE2 SLC9A7
CCSER1 MEP1A TSPO2 BEX1 TSPEAR SLC4A1 LILRA6 MS4A3 IL9R MARCO PKD1L3 CREG2 ENHO PCDHGB7 KBTBD13 PLEKHD1 SPATA20 STC1 TMC5 IL10 IGSF9 ALOX5 ANO7 CD163 HKDC1
GPR55 TTLL11 RHD GATA1 SLIT1

Study: GSE155973
